# 28d DSF

Organism: Rattus norvegicus
Source: Enrichr library TG GATES 2020
Set type: genes differentially expressed in rat or human cells and tissues after a compound
Resource: https://toxico.nibiohn.go.jp/english/

Genes (431):
DSG1A, Chmp4c, Dlgap1, Lrp3, Mvd, Srsf6, Lrat, Itga6, Tmt1b, App, Apoa4, Cavin3, Acacb, Trib1, Tmem176b, Sult2a6, Chka, Sltm, Tiparp, Acsf2, Oaf, Ppp2r1b, Pira2, Rtn4rl1, Slc16a13,
Nucb2, Gar1, Tsc22d1, Gbe1, Fggy, Slc6a6, Tcea3, Edem1, Styxl1, Tmem120a, Mgp, Ptgr1, LOC134484068, Gnat3, Calcrl, Atp8a1, Cry1, Rbm39, Cryl1, Syap1, Lgsn, Ca3, Mpzl2, Gstm3, Abcc3,
Pelo, Dab1, Ttc9c, Abcb1a, Cpped1, Fads2, Reep6, Ip6k2, Adgrv1, Htra1, Pcdh18, Agxt2, Clec2d2l2, Arpp19, Zfp869, Cyp2d4, Il6r, Serpina7, Lox, Simc1, Nol3, Mgat4b, Me1, Dusp6, Hmgcr,
Abcc6, Ephb6, Scarb1, Cyp1a2, Ctps2, Glyatl2, Pter, Ifrd1, Erg28, Slc30a10, Spink1, Acp3, Epcam, Extl1, Arhgef3, Dusp5, Acss2, Tmcc2, Upb1, Cdk14, Pik3c2g, Polr1f, S100a9, Crem, Col1a2,
Id2, Zkscan1, Cyp4v3, Grtp1, Ripk4, Ccnd1, Ablim1, Ier2, Rmdn2, Gnmt, Serpinb1a, Fermt3, Pf4, Kcnk5, Xk, R3hdm2, Polg, Rnf125, Cyp8b1, Psph, Poteml2, Csrp1, Cyp26a1, MUP8, Rnd3,
Inhba, Akr1b15, Decr1, Gpld1, Armc9, Gpt, Ier3, Rtn4rl2, Wdpcp, Tle3, Hmox1, Ssx2ip, Nampt, Enc1, Parm1, Mgst2, Igfbp2, Slc22a8, Slc13a3, Eif4b, Dsc2, Insig1, Slc43a1, Per2, Nedd9,
Ipo11, Ephx1, Hltf, Aldh1a1, Idh2, Gde1, Cmss1, Stac3, Dap, Tbc1d9, Mtmr7, Ubash3a, Cish, Agxt, Cyp2u1, Noa1, Tcirg1, Trim2, Cyp2a1, Tle1, Slc16a6, Cpt1a, Anxa3, Cdc42ep4, Herc3,
Acaca, Arhgap24, Slc39a14, Slc22a1, Mt2, Lect2, Serpina5, Cyp1a1, Morc4, Stard13, Slc25a10, Foxa3, Fabp2, Ccn2, Ahsp, Vnn1, Mnd1, Foxa2, Kiaa1671, Cited2, Cyp26b1, Cirbp, Chek1, Rbp7, Pdlim1,
Igfbp3, Gpt2, Crot, Slc17a3, Ndst1, Gsta3, Slc34a2, Nat8f4, Neu2, Slc25a25, Il33, Slc13a4, Nrep, Cdc25b, Cib2, Ifnar2, Gstp1, Apobec1, Slc10a2, Comtd1, Rdm1, Gls2, Zwint, Herpud1, Slc46a1,
Mmd2, Ptgis, Rxrg, Nim1k, Ube2h, Aqp11, Eef2k, Slc22a7, Srsf4, LOC684841, Mgll, Gclc, Cystm1, Spin2b, Lpin1, Mphosph10, Gtf2f1, Pde4b, Prxl2a, L3hypdh, Sesn1, Gpx2, Dao, Mid1ip1, Anapc2,
Wfdc3, Ergic1, Tenm2, Lrp11, Fzd4, Foxo3, Cyp17a1, Phf6, Pla2g4a, Hnrnpu, Sv2b, Sigmar1, Tsku, Nup62, Ankrd50, Efna5, Nutf2, Wasl, Fpgs, Fkbp11, Prlr, G0s2, Il1a, Slc39a4, Rbm48,
Plin3, Dynlt3, Ca1, Slc38a3, Alas2, Retreg1, Plekhb1, Lin7a, Rad51b, Skil, Thrsp, Fasn, Dusp1, Manba, Rgs5, Pamr1, Sfmbt2, Plk2, Stbd1, Pdgfrb, Rbfa, Ccnb1, Gpd2, Akr7a3, Tapbp,
Obp3, Zfp354a, Cyp2f4, LOC100909739, Apol7a, Gsr, Igf2bp3, Klrg1, Gldc, Igfbp1, C5h1orf50, Idnk, Slc6a9, Mfsd2a, Kifc2, Tk1, Nectin3, Sgk1, Epha3, Tnfsf13, Ca2, Raph1, Slc25a48, Gramd2b, Omd,
Mknk2, Usp8, Ermp1, Col4a5, Cmtm6, Adh4, Nat8, Zswim1, Metap1d, Galnt11, Ahctf1, Sdsl, Pmm1, Rab30, Pklr, Bicd2, Ablim3, Cd5l, Rnf8, Slc29a1, Prodh1, Sik2, Sox7, Tpst1, Kxd1,
Tpcn2, Ugt2b1, LOC102554630, Gadd45g, Klf3, Ier5, Homer1, Gadd45a, Akr1c1, Cd320, Pdzph1, IGHM, Ypel3, Tmem37, Hbb-b1, Nqo1, Slc16a1, Pmvk, Adam11, Nox4, Krt87, Thbd, Ubr3, Ybx3, Hdhd2,
Prkcd, Mtrf1l, Arhgef26, Slc1a2, Nr0b2, Coq10a, Proser2, Fabp7, Cyfip2, Dipk2a, Pprc1, Zscan5b, Rgs16, Ube2e1, Mapkapk3, Rb1, ALDR5, Rsad2, Wsb1, Islr, Hspb1, Ca8, Ugt2b34l1, Anxa7, Dcn,
Hnf4a, Trim36, Slc22a25, Kiaa0040, Plpp6, Hyal3, Itsn1, Kif21a, Riox1, Gpat4, Gpr146, Ube2o, Aldoa, Por, Prkaca, Ptpdc1, Gpam, Aldh1a7, Epb41l1, Lpar6, Mup4l1, Gas5, Lgals3, Alas1, Mreg,
Hsd17b6, Bcl6, Cdkn1a, Pla2g12a, Tmem163, Rbpj
